Organism: Homo sapiens
Source: Harmonizome dataset LINCS L1000 CMAP Chemical Perturbation Consensus Signatures
Set type: small molecule perturbation
Association: gene-small molecule associations by differential expression of gene following small molecule perturbation
Measurement: gene expression by L1000 assay

Increased expression (345):
RPS23 RPS18 TNFAIP1 RPL7A RPS10 RPL23A RPL41 MBTPS1 RPL31 RPLP0 MTHFSD MSL3 TDP1 YIF1B CRTC1 PLXNA3 SLC26A2 PCDHA5 FEZ2 PIP4K2B RPL32 NOX5 TAF6L TET3 DST
USP6NL MDFIC ENPP2 C6orf47 LMO1 NOS2 CHST3 ABI2 TMEM164 RAB35 SEPTIN8 PDIA5 RBM34 ATF7IP2 RPS14 MTR DARS2 PTPN21 TRAPPC10 GDPD2 PSMD7 POGK PACS2 RPS24 UBE3B
NAAA PLCB2 FANCE GPR107 RPL27A MAPK14 RPS15 BTNL3 SF3B4 ATAD2B SLC10A3 CENPO NFKBIL1 CCL22 TYRO3 RPS15A LIG3 MBL1P SSH1 STX2 RNF8 PRMT7 RPL30 KDELR3 ITSN1
SLC18A3 PRDM4 FAM222B CLPS MYL7 ICAM3 APOA4 PAPPA MCCC1 IBA57 B4GALT4 EHBP1 TXNDC15 RPLP1 DDAH2 TGM2 TCEA2 TSPYL4 INS SIK2 MYO1D LIPE DTX3 RPL39 PITRM1
RAB3GAP2 RPL9 CCL13 LPCAT3 DOLK EXOC2 EPB41L4B DOCK1 HADHA NKX2-1 ITFG1 MELTF NAP1L3 TAC3 MBIP SLC9A6 PURA CYB561 SMAD6 MC1R PLTP ALDH6A1 NF1 SYT5 ABCA6
PAIP2B ELK4 PEX2 ITPKB PSME3IP1 TCF3 SYNE2 RAB21 GNAT1 GPR173 BACE2 OLFML3 WDR48 HEG1 SLC7A6 STAT6 FAM149B1 ASXL1 DNASE1L2 METTL13 BCL2L2 MYO7A RPL21 DUSP3 ASAP2
BTN3A1 HLA-DQB2 TRPC4AP SLC18A2 MLYCD ZC3H14 UPK1B RTF1 CFDP1 JPT2 AASS SLC9A5 R3HDM2 UBL4A PCDHB3 UNC119B DKKL1 CCNH GUCA1B DVL3 FBN1 ZBTB7B PER3 INSRR ATP2B4
AMH MAN2A1 QKI CUZD1 PDIA2 BATF3 SCARA3 CDC42BPB TBKBP1 RPL4 KLK14 PCDHB13 GIGYF2 AFG2B GALNT10 PRKD3 NKTR RPL6 KHSRP CYB5R2 DNASE1 GCFC2 LRP8 MTMR4 FAM20B
CDK5R1 CAPN7 CIDEC PCDHB11 SLC6A2 PHKB SYNRG ALOX15 RWDD3 C3orf36 B9D2 DHTKD1 PSTPIP2 DSC2 NMRK1 SCN5A SPTBN4 GAB2 DOCK2 CAMKMT ZNF106 GRB10 CYLD NIN TMPRSS2
SEMA3B MDN1 PAFAH1B1 ERC2 BTN2A1 KLK12 ELK1 CCL17 ZNF672 PBX2P1 WDR7 KCNC2 RAB11FIP1 SLC35E1 WNT10B CTRL MACROH2A2 SLC25A40 C1GALT1C1 ZDHHC6 ERC1 CELP PNLIPRP1 ANKRD26 OSGEP
ASCC3 PGAP1 RPS13 BTN3A3 RAPGEFL1 RPS6KA3 MPPED1 P2RX4 SLC39A8 ERAP1 TMPRSS15 GCA CYP4F12 IQCB1 LMBRD1 UNC45A RPS4X NDUFAF1 DDX52 LTA DIO3 SPTLC2 ZNF839 UNC93B1 SEC63
MTMR1 LMO3 FIRRM FBXW2 SST KYAT1 IHH SMPD1 GCNT1 STAT5B KCNIP2 MON2 ACVR1B KRTAP5-9 RPL37A APBB3 PIK3R4 SETD1A CDKN2B TNPO2 CCDC92 CLCC1 AP3B1 MYL10 CLEC16A
PLCL2 FAM168B NHLH1 B4GAT1 FOLR2 FBXO46 PTPN2 ZZEF1 SRR DNAJC10 LANCL2 NOTCH3 CLBA1 SLC35C1 ALDH3B1 TREML2 TTPAL RPS27 VPS26C SENP3 ALDH18A1 EPM2A BRPF1 BCL2L11 CPA1
GFPT2 SAMD4B RPS2 PSKH1 CLIC2 DRD4 PPP2R5A SLC9D1 CENPI BEX3 SEC14L1 PTPRA NAT2 PLAGL2 TSPAN8 ZSWIM1 ACTR1A HSD17B8 APLP1 AQP7

Decreased expression (368):
NME1 MMP27 FAM76A TCP10L IFNA14 PYCR1 LINC00588 TECTA TMEM50A GRM7 GDF15 IFNA4 IFNA10 FRMPD4 COL8A2 CCDC30 TAS2R13 HRK CTAGE11P CNGB3 TRPM2 ST8SIA3 KCNE4 SDCBP TBC1D29P
SDC1 MDH2 LGALS13 AMELX SNRPF LDLRAD4 H2AX SLC5A4 GRM5 MAGEB2 GRIA3 CNKSR2 MC2R GRM6 ASIC1 JHY ACSL6 SP4 SCGB1D1 CADM4 MAGIX ULBP1 P4HB IFNA21 SLC25A6
TRPC3 LATS1 MACROH2A1 IKZF3 CHD2 SCN1A TSPO2 SPHK1 TSPAN9 CA1 ASCL3 GPR18 KCNJ10 CROCCP3 PACC1 DLG2 ZBTB44 CFAP68 UNC5C POLR1D H1-0 ZNF280B TMEM51 NMU MCM3
SEC14L1P1 IFNA1 NPBWR2 TKTL1 STC2 LINC00652 LINC00339 OR7E24 EIF4A3 KRT31 OR2B2 SLC45A2 ENO1 IFNB1 COX8A GPR6 NEB NBEA MRPL12 S100A11 INCENP PYHIN1 IFNA5 SNRPN PRKG1
ATG10 ANXA2 HTR2C GYPC PPP1R3C HGS TUBB6 BTBD18 CSF3R EIF3H POU2F3 SLITRK2 ARFGAP3 ARPC1B GCLC TAB1 ALPG ZFP2 C1orf105 MYOC GPR75 SIRT7 EGLN3 PATJ PAX4
FCMR PLEKHA2 ELOA2 HMGB1 SYTL2 SLC22A2 RELN NPY2R KLHL29 ABI3BP MID2 FBXO4 GPS1 ZIC4 NRIP3 B3GALT5 LGALS3 RORA GRM1 DNAJC28 UQCR10 HECW1 GP6 CFAP69 TRPC6
SNRPA1 CYSLTR2 TP53AIP1 N4BP2L2 DGKG ZNF345 KLF2 RUNDC3B VPS11 VDAC2 ZMAT5 S100A14 SHQ1 PPFIBP1 KCNMA1 CACNB4 ENOX1 MATCAP2 ASPSCR1 LOC100130331 ZNF257 ALDOA NANOG TLR8 CCDC198
CCR8 ALK CTAGE1 ATP1B3 FAM110B GAL CACNB2 RAB30 PPARGC1A LRRC37A4P LAG3 FAABTP FOXN2 GSC2 RPS28 SIDT1 ERN1 IFNA7 DDI2 WRNIP1 PPT1 SSR2 GALR1 DCAF4 CNR2
PSMB4 ADGRV1 CDC34 DUSP21 IFFO1 SPTA1 SH3BGRL3 BTG4 SYBU MYH15 CPNE1 SPTLC3 GABRA6 CRCP KIF25 TRIB3 CACNG2 ARMC9 EOLA2-DT RUNX2 AIPL1 GALNT14 FAR2 TRIM9 MMP20
CCL16 NPLOC4 GHRH CRB1 HNRNPH1 EVC PLAAT2 PPP1R2C SEC14L3 NLGN1 SERTAD3 KCNJ3 ADAMTS3 REEP2 SFI1 ATP5MG GAGE1 PRPSAP1 DCLK2 WDR70 DCLK1 RAPGEF4 EXPH5 CTDSPL TNRC6B
TSPAN5 IFNA16 BRD2 RBMXL2 GNAS GNAZ VEZT WDR45B PCLO TULP3 BTN1A1 MNDA MSTN CNPPD1 ZNF408 NOX4 KIRREL1 ANGPT4 GABRB2 ZNHIT1 SLC35F6 CTNNB1 SIGLEC15 KBTBD11 KIR2DS4
CSN3 ZNF442 GPR17 CDADC1 HBS1L EIF4EBP1 CDH7 TMEM147 FGF4 POLR2L AZGP1 DDX4 CADM3 GTPBP10 ISL1 AMOT POLR2J LIMD2 RERGL CUL5 CBX8 MMP1 PROCR PPP1R9A GLB1L
TEX41 RIC3 CD68 LUZP4 PAFAH2 HS3ST3B1 KRTAP4-7 MLANA F2RL3 CCL7 KCNH1 MMP13 LMAN1L CDKN1A CLCN5 CAPZB TPM1 NRG2 VIP SCIN TK1 RGR LRRTM4 OR2B6 KNL1
DDOST CD5L S100A10 SLC26A4 SLC13A1 EPB41 EYA1 CXCL5 CYP4A11 RRM2 SYN3 NAA50 FAM114A1 H3-3B OR1A1 CPNE7 ZNF385D GLOD4 PCDH11X PLPPR1 AP2S1 ADAMTS6 PKD1 RNF115 SLC34A1
KLRD1 RHCE EPHA7 TRPC5 TMX2 TMCO1 ARHGAP29 GABRA2 GSPT1 APAF1 ZNF205-AS1 SNRPD3 BICDL1 MOSPD1 GABRB1 PYCARD C5AR1 MGST2

Gene set: BRD-K66865641
